Gene list: CPC020 MCF7 6H-BRD-A50774520-10.0
Species: Homo sapiens
Database: Enrichr library LINCS L1000 Chem Pert
Set type: genes differentially expressed after treatment with a drug or compound
Resource: https://clue.io/

Up-regulated or higher (125):
AASS, ACTG1, ADAM10, ADH5, AKAP8L, AKAP9, AKR1B1, ALDOB, ALX3, AMT, AMZ2, ANKRA2, ANKRD12, ANP32A, ANXA2P2, AOX1, APEH, APOH, ARHGAP35, ARHGEF3, ARL4C, ASB4, ASRGL1, ATP11A, ATP2A3,
ATP2C1, ATP6V1E1, ATP8B3, AURKA, BAG4, BCLAF1, BOP1, BSPRY, BTN3A3, C11ORF48, C11orf71, C2CD5, C5, CACNG4, CACNG5, CAV2, CCDC59, CCL25, CCR3, CCR9, CD40, CD81, CDC40, CDHR1, CDKN2A,
CENPI, CHMP1B, CLN3, CNPY2, CRY2, CTBP1, CYLD, DAZAP2, DBH, DCTD, DICER1, DMD, DNASE1L1, ELAVL1, EML3, EN1, EPOR, ERGIC3, ERLIN1, ESR1, FAM149B1, FAM153A, FBXL12, FGF5, FNBP1,
FOXC2, GABRB3, GAS2, GBX2, GPR22, GPRASP3, HEBP1, HEMK1, HEY1, HLF, HLTF, HNF4G, HNRNPAB, HSP90B1, HSPB1, HSPH1, HTR5A, ICAM3, IGHM, JPT2, KIRREL1, LAP3, LOXL1, MAIP1, MELK,
MPIG6B, NABP1, NALF1, NOSIP, NREP, PCLAF, PKP3, PRCP, PRPF18, PTK2B, RAC2, REEP5, RITA1, SH3BP5, SLC25A13, SLC27A3, SMNDC1, STIMATE, SYK, SYNGR3, TBC1D1, TMEM258, UBQLN2, VWA7, XYLB

Down-regulated or lower (66):
- ABCC4 (ATP binding cassette subfamily C member 4 (PEL blood group))
- ABCC6 (ATP binding cassette subfamily C member 6)
- ADCY9 (adenylate cyclase 9)
- AFF1 (ALF transcription elongation factor 1)
- AGXT (alanine--glyoxylate aminotransferase)
- AKR7A2 (aldo-keto reductase family 7 member A2)
- AMD1 (adenosylmethionine decarboxylase 1)
- ANK2 (ankyrin 2)
- APAF1 (apoptotic peptidase activating factor 1)
- ARHGAP26 (Rho GTPase activating protein 26)
- ARHGAP35 (Rho GTPase activating protein 35)
- ASGR1 (asialoglycoprotein receptor 1)
- BABAM2 (BRISC and BRCA1 A complex member 2)
- BCL6 (BCL6 transcription repressor)
- BIN3-IT1 (BIN3 intronic transcript 1)
- BMP1 (bone morphogenetic protein 1)
- CALU (calumenin)
- CAPNS1 (calpain small subunit 1)
- CAPRIN1 (cell cycle associated protein 1)
- CASP10 (caspase 10)
- CD164 (CD164 molecule)
- CDK16 (cyclin dependent kinase 16)
- CEP164 (centrosomal protein 164)
- CES3 (carboxylesterase 3)
- CLIC4 (CLIC family member 4)
- COCH (cochlin)
- COPB2 (coat protein complex I subunit beta 2)
- COPS7B (COP9 signalosome subunit 7B)
- COPS8 (COP9 signalosome subunit 8)
- COX7C (cytochrome c oxidase subunit 7C)
- CTTN (cortactin)
- CUL5 (cullin 5)
- DBP (D-box binding PAR bZIP transcription factor)
- DNAJB1 (DnaJ heat shock protein family (Hsp40) member B1)
- DSP (desmoplakin)
- EBP (EBP cholestenol delta-isomerase)
- EFCAB11 (EF-hand calcium binding domain 11)
- EGFR (epidermal growth factor receptor)
- EIF1AX (eukaryotic translation initiation factor 1A X-linked)
- ELK4 (ETS transcription factor ELK4)
- EPAS1 (endothelial PAS domain protein 1)
- EPB41L1 (erythrocyte membrane protein band 4.1 like 1)
- EPM2A (EPM2A glucan phosphatase, laforin)
- FERMT2 (FERM domain containing kindlin 2)
- GABBR2 (gamma-aminobutyric acid type B receptor subunit 2)
- GPD2 (glycerol-3-phosphate dehydrogenase 2)
- HESX1 (HESX homeobox 1)
- HOXB8 (homeobox B8)
- IKBKE (inhibitor of nuclear factor kappa B kinase subunit epsilon)
- IL1R1 (interleukin 1 receptor type 1)
- ITGA2B (integrin subunit alpha 2b)
- KLK13 (kallikrein related peptidase 13)
- LSR (lipolysis stimulated lipoprotein receptor)
- MCOLN1 (mucolipin TRP cation channel 1)
- MIR9-1HG (MIR9-1 host gene)
- MRM1 (mitochondrial rRNA methyltransferase 1)
- NRCAM (neuronal cell adhesion molecule)
- NRP1 (neuropilin 1)
- PNOC (prepronociceptin)
- PPP2R5D (protein phosphatase 2 regulatory subunit B'delta)
- PRDX3 (peroxiredoxin 3)
- PRUNE1 (prune exopolyphosphatase 1)
- STAT5B (signal transducer and activator of transcription 5B)
- SYNE2 (spectrin repeat containing nuclear envelope protein 2)
- SYNRG (synergin gamma)
- ZNF132 (zinc finger protein 132)
